# EFNA3

Organism: Homo sapiens
Source: CM4AI KOLF21J CRISPRi Gene Perturbation Atlas, Harmonizome

Up-regulated genes (206):
SLC2A5, IL16, GABRR1, SPATA9, SPMIP1, DRD3, TTC3, TCERG1, S100A3, COL19A1, SLC38A8, SP6, CRX, TGM3, C22orf42, CASQ2, SLC15A5, ADRB3, BHMT2, SHOX, CEMP1, CARD16, ZNF639, SAMD15, GJB3,
ATP13A5, TTC9B, ABCG4, PNLIPRP1, RNF113B, MPIG6B, CRTAP, GH2, FAM107A, CDK5R2, RNF133, PITX2, SRBD1, ANXA2R, ZGLP1, TNNI1, XRCC5, GPN2, NR1I3, FSHR, CXorf65, LRRN4CL, ZMYND8, OR7D2, ATXN7L1,
H2BC5, SLC22A10, ANKRD2, FABP12, BDKRB1, CABCOCO1, WDR93, DPEP2, RNF39, FGF9, CCDC171, GADD45GIP1, SUV39H2, ANGEL2, LY86, IFITM10, CALHM1, FCER2, NXPE2, CTSB, GPR6, PLCXD3, MUC22, TPSG1, TSPYL6,
STRIT1, PRSS36, C13orf46, BTNL2, TLR1, CCDC197, CYP1A1, ADAM8, ZNF324B, TTC24, SSX3, ANKRD30A, PADI4, EML4, BRDT, EXOC2, GON4L, TPPP2, LOC124906010, TNFRSF13B, CYP27B1, DLK1, ZNF366, MEIG1, MRC1,
JAML, EBF2, CLCF1, CD48, SLC17A6, TIMD4, ABCA9, CNR2, TMEM164, NLRP9, PRSS37, GPX6, SPEF1, CEBPE, NPAP1, SLC2A7, CPO, DLST, CSNK2A2IP, SHOX2, CST7, TAGAP, VWA7, WDR87, TF,
TXLNB, PRSS33, ARHGAP36, AGT, C19orf67, FYB2, BMPR2, GBP3, COBL, NHLRC1, OR6F1, C10orf67, MED27, NOP10, PXT1, CCR8, ALOX15, YLPM1, GPR37L1, SERPINB2, FRG2C, ALPG, C11orf91, ERMN, CYBB,
ACKR2, SERPINC1, FIGNL1, IL12A, BEST3, GH1, DMTN, MSX2, MS4A18, SLAMF6, LRRC51, FNDC9, IRF4, PTK6, IFITM5, TDRD9, EGR1, CPSF4L, NR6A1, GEMIN2, EPO, KCNU1, RHOA, SLC6A20, TMEM45B,
PDYN, SPMIP11, H2BW2, TDRD1, OR8A1, SCGB3A1, WDR53, PDE2A, SHC4, INHBC, ADAMTS18, OPRL1, OR3A1, TMEM190, NAT2, SNX31, SMPD3, ANGPTL7, NLRP13, CBLN3, GDPD4, RSPH10B2, NGB, HRH4, THAP4,
LRP3, ERCC6, IFNE, GUCA1B, APOH, C6orf118
